# sulfamethoxazole

Organism: Homo sapiens
Source: DSigDB
Evidence: expression signature from Connectivity Map microarrays

Down in MCF7 cells (5):
DHX9, TMPO, TWF1, EIF5A, RCC1

Down in PC3 cells (9):
- ATM (ATM serine/threonine kinase)
- GINS4 (GINS complex subunit 4)
- GNL3L (G protein nucleolar 3 like)
- GUSBP3 (GUSB pseudogene 3)
- GUSBP9 (GUSB pseudogene 9)
- LOC100653061
- PSME4 (proteasome activator subunit 4)
- SPATS2L (spermatogenesis associated serine rich 2 like)
- ZNF652 (zinc finger protein 652)

Up in PC3 cells (1):
- AP2B1 (adaptor related protein complex 2 subunit beta 1)
